Organism: Homo sapiens
Source: Harmonizome dataset Carcinogenome Chemical Perturbation Carcinogenicity Signatures
Set type: small molecule perturbation
Association: gene-small molecule perturbation associations by differential expression of gene following small molecule perturbation
Measurement: gene expression by L1000 assay

Increased expression (244):
STXBP1, ABHD4, TNIP1, PPARG, ADGRE5, WIF1, TBX2, SLC2A6, CXCL2, AGR2, OXSR1, ADO, MYH9, RELB, ST6GALNAC2, RGS2, TPD52L2, IGF2BP2, DUSP14, SERPINE1, DUSP4, TICAM1, TCTN1, EPN2, SMAD3,
MSRA, CAB39, KDM5A, PTPN1, PLEK2, TGFA, LRP10, RRAS, HBEGF, TP53BP2, FHL2, MEAK7, SGCB, DDA1, CRELD2, NRBF2, SQOR, VAT1, WSB2, FSTL3, MAP1LC3B, DCUN1D4, CLIC4, CDCP1, NCK2,
EPHA2, LAMC2, AFF4, PSMD2, CDA, CHIC2, SMURF1, MANF, H2BC12, IL1A, PIM2, LSR, PDXK, G0S2, LUZP1, S100P, LAMB3, CAVIN1, TIMP2, KCTD5, MTCH1, BMAL2, STUB1, MISP, EMP3,
ASAP2, CAP1, CEACAM6, INF2, WWC1, KIF2A, ESYT1, STK25, ELAVL1, IL1B, WDR1, SERPINB7, FOSL1, CLIP2, MICALL1, AVEN, EHD1, FIP1L1, LRRC59, SAP30BP, PTHLH, ULBP2, OTUB2, OPTN, SQLE,
CEMIP2, PEA15, QSOX1, STX4, ELOVL1, TMEM184B, PALLD, IER3, DYNLT1, ITGB4, HMOX1, BAG3, MYL9, MYBL1, WNT5B, TNFRSF12A, ACOT9, CCDC68, AVPI1, SH3D19, SDC4, STXBP2, RFTN1, RASAL2, RPP38,
CYB5R3, RALB, ZBED2, RHOC, CDR2L, ARAP2, ITGAV, NSDHL, ARHGEF5, PMP22, SLC16A2, USB1, POLD4, TMEM40, PRRG1, CNN2, HSPA5, EHD4, ANXA3, TOR4A, CSF2, PAQR4, BCAR3, MAP7D1, LITAF,
IL2RA, PALM2AKAP2, DEF8, SMTN, KCNK1, SERPINB8, CXCL8, STX2, EDC3, STK10, DHCR24, PWWP3A, COL17A1, H2BC9, DUSP7, S100A12, TNFAIP1, ADIPOR2, RAB8A, GPRC5A, MVP, TMBIM1, SAP30L, PLAU, TSPAN1,
CCDC88A, PKP1, PIEZO1, TRAF1, SLC37A1, NECAP2, ALAS1, CHST11, PIK3CA, PLA2G15, SLC12A4, KLRB1, DYNC1I2, CDC37, ACTN4, MICAL1, PI4K2A, PLAUR, SMURF2, TRIM36, FYN, LRRC36, FOXD1, SLC6A14, TFF1,
H2AC19, CAV2, TBC1D1, WWC2, GLIPR1, GABARAPL2, BMP2, FGFBP1, CORO1C, SCYL2, TES, DAPK3, PCYT1A, ANKLE2, STX18, PGCKA1, WIPI1, LIMA1, DNAJB2, LMTK1, ETS1, PLEC, KBTBD2, CYP51A1, MSTO1,
DERL1, ZC3H12A, SH2B3, RALA, CCL17, SLC12A2, FAF2, ATOSB, VEGFC, FTSJ1, EZR, RNF11, PLCB3, NPC1, HPCAL1, TNFAIP3, TPST2, TSPAN8, PRSS3

Decreased expression (297):
UBE2C, TOP2A, CDK1, CDK4, HOXA5, CDC25B, NLRP4, ANKRD10, DDIT4, SLC5A6, KIF11, TP53, NUSAP1, AURKB, SESN1, NUP133, UBR7, HADH, PSRC1, C1QBP, S100A8, TSC22D3, EZH2, PCNA, USP19,
KIF15, UBE3C, FBXO5, GNPDA1, CIRBP, PAXIP1, TMEM176A, SPG21, UNC50, ZWINT, ZDHHC6, HMGB2, REPIN1, C2CD5, NEIL3, DCK, CCNA2, MAD2L1, HS2ST1, PRCP, DNM1, SUOX, KHDC4, ACAD8, ZNF83,
PPP2R3C, CPNE3, POT1, STMN1, YEATS4, THYN1, CISD1, E2F8, HOXA4, PSMG1, EAPP, CCNB2, TMED10, BAHCC1, SDHD, B4GAT1, GINS1, MPHOSPH9, TROAP, H2AX, PLK1, NRIP1, RALGDS, PSMG2, SNRPE,
HILPDA, TBC1D10C, OXA1L, EFNA3, MTA1, KIF4A, MIS18A, NCAPG2, SLC27A3, LRPPRC, FASTK, BLCAP, WDR5B, TMEM176B, LETMD1, PRUNE1, MGST2, ZBED5, PCLAF, CETN3, DCXR, ATP1B1, CEP76, PSIP1, PPA2,
LBR, TTI1, PRR15L, INTS14, RBM4B, CEBPD, TSFM, EFNA4, LDHD, RACGAP1, PIMREG, PRMT3, HOXA10, NDUFB6, PIGF, TRMT5, KANSL1, EIF3E, ALG6, RPRD2, KIF18B, CCNB1IP1, CD58, TMEM39B, ACO1,
TFB2M, GTPBP8, NNT, HLTF, SLC27A5, VPS72, BUB1B, ZNF783, CTR9, SGK1, PXMP4, MACROD1, ACADM, TMEM121, NAMPT, RANBP6, RPA3, TFAP4, SLC37A4, MELK, KBTBD4, DDX50, NCAPD2, DLGAP5, RNF5,
AHCY, TTC19, PGAP2, TSPAN6, YKT6, TSPAN12, KDM1A, COL3A1, CDCA4, TMEM168, PTPN6, AKR7A2, RBL1, QARS1, LMNB1, PDGFRL, SMAD1, FANCG, NAT10, PLSCR1, ATP6V0E2, ADH5, SLC38A6, CCNF, METTL1,
VRK1, TOMM70, APPL1, ACAA1, LAMTOR3, FAM50B, TXNDC9, NFIL3, PUM2, ADI1, CREG1, FOXRED2, SDHAF3, PEX11B, GRAMD4, UCP2, ITGAE, BET1, DET1, THTPA, TTK, TMEM135, CENPA, TRMT61B, GFER,
LYRM1, RMI1, RNMT, ATRAID, LTN1, NIPSNAP2, CASC3, SRP54, DVL2, ACTMAP, PGM1, TFAM, NABP2, NUP88, LACTB2, RBM39, KIT, NCAPD3, THOC6, BANF1, TM2D3, HSPBAP1, RPS5, HINFP, ZNF175,
SRBD1, PCIF1, BCHE, APEX1, SIVA1, TIMM9, ASPM, GNG4, HOXC10, CTDNEP1, PSMA3, COG2, LSM2, RFC3, MEOX1, NDUFS3, F13A1, TCEAL9, CTNNA2, DNAJC24, GAMT, NSMCE4A, CCT8, ALKBH4, MPV17,
NUP205, LSM5, HMMR, PIK3R3, EMX2, DDOST, MKI67, COX15, DNMT3B, MBIP, DPM1, CRIPT, QTRT1, SCN3A, ADNP, POU2F1, PHYHIP, MTHFD1, SHQ1, EPHB6, ARF5, ZNF26, SLC25A38, CDKN1B, OARD1,
RBM14-RBM4, PROS1, SNRPB2, THAP12, GGCT, LSM6, B4GALT6, SPPL2A, MKKS, RSL1D1, PTCD3, ITGB3BP, MTUS1, DPAGT1, IDH1, CDC23, AAMP, CCDC47, LYSET, SCAP, IMPDH2, CKS1B

Gene list: CRCGN017_MCF10A.WT.HP_24H:E08
rotenone 33.99 um perturbation at 24 h in MCF10A.WT.HP (Carcinogenome)
